# Lomustine-560 uM in DMSO-Rat-Primary rat hepatocytes-0.67d

Organism: Rattus norvegicus
Source: Enrichr library DrugMatrix
Set type: genes differentially expressed in rat or human cells and tissues after a compound
Resource: https://ntp.niehs.nih.gov/drugmatrix/

Up-regulated or higher (323):
Acox1, Rpl13a, Zfp830, Tcp11l2, Higd2a, Slc35b3, Bud31, Rpl23, Ngrn, Tfrc, Uqcrh, Cnot9, HIST1H4B, Dctn5, Rbm22, Vps11, Slc35f6, Ddx27, Atp6v0b, Atg101, Tubb4b, Pdk4, Dph3, Zfp330, Cstb,
Nop58, Peli1, Klf6, Glmp, Ap2m1, Tbpl1, Stk10, Mgat2, Chordc1, Cox17, Txn1, Slc25a33, Arl8b, Eef1b2, Isg20l1, Fosl1, Commd6, Ltap1, Pcna, Tmem230, Fetub, Atosb, Ube2b, Ppp2cb, Atp6ap2,
Med21, Ccnl1, Prelid1, Pitrm1, Nit1, Chst10, Emc6, LOC302085, Abcf1, Ttc1, Zc3h15-ps3, Tardbp, Lamtor1, Zfp142, Haus8, Rraga, Urm1, Serf2, Nupr1, Pgk1, Psmd9, Slc19a2, H1f0, Psme3, Pet100,
Brox, Pdcd2, Fam32a, Bag3, Slu7, Eef1e1, Npc2, Ibsp, Cnppd1, C17h6orf62-ps1, Smad5, LOC100912041, Ppif, Minpp1, Golga7, Trim35, Mat2b, Phlda3, Nifk, Srxn1, Akr1b15, Cox7a2l, Ppp1cb, Atp6v1a, Sdcbp,
Fam89b, Secisbp2l, Cdkn1a, Ctsf, C1qbp, Timm13, Cfap141, Tor1aip1, Gle1, Rsrc2, Tmem222, Hspb8, Mrto4, Utp3, Akap17a, Dnajc8, Gabarap, Trappc13, Ewsr1, Atp6v1f, Zwint, Taf6l, Ybx3, Pef1, Rpl32,
Fbxl3, Med10, Arl2bp, Mapk6, Llph-ps1, Vdac2, Atf3, Araf, Atp1b3, Taldo1, Psmd3, Brd2, Litaf, P4hb, Tollip, Cpeb4, Arl5a, Pole4, Tigar, Psmc4, Tmem39a, Pdcd6, Nlgn2, Hspa8, Pvr,
Txnl4b, Atp5mc2, Mrpl41, Kansl2, Fem1b, Apoa2, Tnfrsf12a, Rbbp6, Cks2, Pmm2, Rpl10, Ube2j1, Ccnt2, Hmga2, Rnf19a, Prdx1, Srsf5, Sts, Ercc1, Prps1, Ldha, Slc48a1, Pnpla2, Kti12, Cycs,
Rpl12, Dnajb9, Sertad1, Rps8, Rpl29, Nop10, Usp14, Rpl21, Ntmt1, Ccng1, Ifrd1, Clta, Ppp1r3c, Dennd5a, Eif4a1, Tfam, Psmd13, Psmd4, Zfp36, Dusp5, Btbd10, Rack1, Tgoln2, Prpf39, Pts,
Rbm8a, Ran, Orm1, Snip1, Polr3d, Rps20, Ing4, Rps15, Taf13, H2ax, Ubqln1, Manf, Eif4g2, Commd8, Chmp5, Rnf181, Sptlc1, Nup153, Slc35f5, Jpt2, Serp1, Tmem256, Tatdn2, Adsl, Hnrnpm,
Atg12, Pgap6, Dot1l, Psmc2, Dazap1, Slc38a2, Rassf1, Apoc1, Ctsl, Clp1, Ngdn, Hnrnpf, Lsm5, Crem, Timm10, Pacc1, Wdr12, LOC494529, Brk1, Impact, Vma22, Fcf1, Pttg1ip, A2m, Eif5,
Etf1, Cib1, RGD1563521, Pgrmc1, Wdr45, Rps5, Snx2, Bcas2, Srsf11, Psma5, Msmo1, Eif2s1, Gadd45a, Pelo, Lig4, Btg2, Hsbp1, Slc20a1, Pabir1, Usp38, Sert1, Rab5if, Yae1, Uba2, Lamtor3,
Rps19, Rnasek, Pdrg1, Chka, Trex1, Rnh1, Prr14, Ammecr1l, Sars1, Ube2f, Sfpq, Lcn2, Plpp5, Rps17, B3GNT1, Arl6ip5, Ap1ar, Oser1, Cops9, Pfdn2, Rps7-ps20, Slc3a2, Tob2, Akr1a1, Rrp7a,
Micos10, Hmox1, Hprt1, Emc3, Map2k5, Gclm, Psmd2, Odc1, Abcf2, RGD1561181, Nqo1, Rnps1, Tbca, Creg1, Lgals3, Idi1, Gsta3, Plk2, Ppp1r15a, Eif3g, Psma1, Cox5a, Zfp598

Down-regulated or lower (277):
Ldhal1, Ptgr1, Enpp3, Auh, Serpina10, Ppfibp1, Tmpo, Slc22a18, Cdh1, Uap1l1, Vmp1, Cdc42, Ostf1, Vdac3, Fndc3b, Tagln, Tsc22d4, Cyb5a, Ttn, Abcb11, Mgst1, Plbd2, Ccdc47, Xylb, Armc10,
Lamtor2, LOC120101643, Serpina3n, C9, Apoa5, Tmem176a, Itm2c, Plin3, Hikeshi, Cxcl1, Myh9, Dab2ip, Flna, Ak3, Mpc1, Snw1, Bckdhb, Shmt2, Psme1, Ube2r2, Pigr, Galnt2, Glul, Pkdcc, Cldn3,
Pdlim5, Pacsin3, Atp5f1c, Fads3, Cnn2, Cpd, Rbbp7, Asgr1, Cnn3, Rras2, Akr7a3, Ube2l6, Mrfap1, Myadm, Tjp2, Slc40a1, Stat3, Arhgap8, Lhpp, Apoa1, Zfp36l1, Dync1i2, LOC100125365, Ndufs7, Hmgn1,
Dstn, S100a16, Rbp1, Nek6, Pawr, Psma4, Rnls, Dek, Lman1, Cr1l, Dynll2, Sox4, Psmb10, Mrpl16, Gclc, Tm4sf4, Gnpnat1, Insig2, Egln3, Cpb2, Pnrc1, Mgat4b, Irf2bpl, Tpt1, Cyp51,
HSD3B, Wdr1, Lurap1l, Tagln2, Gstm1, Gars1, Tceal8, Atp5mc3, Aldh3a2, Cpne3, Ephx1, Slc4a4, Sorbs2, Plpp2, Papolb, Tubb5, Ppp2ca, Usp3, Acsl4, Mtarc2, Ubl3, Itih3, Acadl, Kat2b, Timcc,
Prkd3, Hadh, Nipsnap3a, F5, Spp2, Dram2, Apoe, Cxcl11, Pah, Cyp26b1, Eef2, Selenop, St3gal6, Id3, Col18a1, Ninj1, Ttc13, Kcna2, C13h1orf115, Dio3, Cyp2c6, Srd5a1, Cyp2c22, Psme4, Manba,
Khk, Camk1, Pdk1, Sec11a, Acp2, Ccl2, Urah, Cyp3a18, Gda, Tmem43, RGD1564906, Ca3, C2, Dsp, Usp5, Dnpep, Furin, Tst, Tsc22d1, Septin9, Ugp2, Agrn, Ebpl, Copz1, Gstp1,
Gstt3, G0s2, Bola1, Palm2akap2, Mgmt, Cdc50a, Rab11a, Psme2, Pgam1, Nedd4, Tes, Cavin3, Nsdhl, Adtrp, Gc, Lsr, Eif4ebp1, Calm2, Cd14, LOC100910973, Stap2, Mif, Tpd52l2, Serpinb9, Bri3,
Psmb9, Depp1, Kpna3, Rarres2, Hp, Pecr, Tpm4, F10, Plcg1, Cideb, Pnp, Slc16a3, Col4a1, Egln1, Skap2, Copb2, Pdlim1, UGT1A6, Timm8a1, Rab17, Acaa2, Pck1, Znrf1, Dars1, Calm3,
Rnf128, Selenbp1, Rhoc, Sptbn1, Hmgn3, Mal2, Sod1, Acta2, Fam120a, Dus1l, Mrps12, Tmed10, Cnp, Msrb1, Atp5pb, Comt, Stbd1, Tspan3, Immt, Smpd1, Wbp1l, Gbe1, Cxxc5, LOC685548, Mrpl18,
Samm50, Slc2a1, Pkp2, Anp32a, Ehd1, Ola1, Tgm2, Bkgd, Cp, Selenof, Net1, Alcam, Vps9d1, Ilk, Cd1d1, Swi5, Cebpd, Rnase4, Sod2, Tsen34, RGD1565889, Pcbp1, Sult1e1, Alb, Mrpl28,
Bzw1, Tram1
